BRD-A13021932_BMS509744_HA1E_24_h_10_um
Homo sapiens, Harmonizome dataset LINCS L1000 CMAP Signatures of Differentially Expressed Genes for Small Molecules

Set type: small molecule perturbation
Association: gene-small molecule associations by differential expression of gene following small molecule perturbation
Measurement: gene expression by L1000 assay

Increased expression (57):
- MOXD1 (monooxygenase DBH like 1)
- MSMO1 (methylsterol monooxygenase 1)
- DHCR7 (7-dehydrocholesterol reductase)
- ECM1 (extracellular matrix protein 1)
- IQGAP1 (IQ motif containing GTPase activating protein 1)
- P4HTM (prolyl 4-hydroxylase, transmembrane)
- LDLR (low density lipoprotein receptor)
- STC1 (stanniocalcin 1)
- TGIF1 (TGFB induced factor homeobox 1)
- CHEK2 (checkpoint kinase 2)
- PAMR1 (peptidase domain containing associated with muscle regeneration 1)
- LGR5 (leucine rich repeat containing G protein-coupled receptor 5)
- 1060P11.3
- LOC100272216
- SQLE (squalene epoxidase)
- HMOX1 (heme oxygenase 1)
- NR1D2 (nuclear receptor subfamily 1 group D member 2)
- TIPARP (TCDD inducible poly(ADP-ribose) polymerase)
- DHCR24 (24-dehydrocholesterol reductase)
- HMGCS1 (3-hydroxy-3-methylglutaryl-CoA synthase 1)
- ADD3 (adducin 3)
- SPRY2 (sprouty RTK signaling antagonist 2)
- SPP1 (secreted phosphoprotein 1)
- NSDHL (NAD(P) dependent 3-beta-hydroxysteroid dehydrogenase NSDHL)
- SERPINI1 (serpin family I member 1)
- EIF1AY (eukaryotic translation initiation factor 1A Y-linked)
- TM7SF2 (transmembrane 7 superfamily member 2)
- GLRX (glutaredoxin)
- FDPS (farnesyl diphosphate synthase)
- HLA-C (major histocompatibility complex, class I, C)
- NR1H2 (nuclear receptor subfamily 1 group H member 2)
- H2BC12 (H2B clustered histone 12)
- TRIM2 (tripartite motif containing 2)
- HDAC6 (histone deacetylase 6)
- IDI1 (isopentenyl-diphosphate delta isomerase 1)
- INSIG1 (insulin induced gene 1)
- ATP2B1 (ATPase plasma membrane Ca2+ transporting 1)
- TNFRSF21 (TNF receptor superfamily member 21)
- XPO7 (exportin 7)
- PIGP (phosphatidylinositol glycan anchor biosynthesis class P)
- DDX3Y (DEAD-box helicase 3 Y-linked)
- KDM5D (lysine demethylase 5D)
- PSD3 (pleckstrin and Sec7 domain containing 3)
- RGS2 (regulator of G protein signaling 2)
- CD9 (CD9 molecule)
- NR4A2 (nuclear receptor subfamily 4 group A member 2)
- HMGCR (3-hydroxy-3-methylglutaryl-CoA reductase)
- ETV1 (ETS variant transcription factor 1)
- MBOAT7 (membrane bound acylglycerophosphatidylinositol O-acyltransferase MBOAT7)
- CD55 (CD55 molecule (Cromer blood group))
- STAT6 (signal transducer and activator of transcription 6)
- FDFT1 (farnesyl-diphosphate farnesyltransferase 1)
- NELL2 (neural EGFL like 2)
- RPS4Y1 (ribosomal protein S4 Y-linked 1)
- HMGB3 (high mobility group box 3)
- WDTC1 (WD and tetratricopeptide repeats 1)
- CYP51A1 (cytochrome P450 family 51 subfamily A member 1)

Decreased expression (72):
IGFBP3, SLC35F2, CRISPLD2, ADA, PYCR1, CCL2, CXCL9, RTN1, KIT, IGFBP4, PRDX4, MARCKS, FCGR2A, NLRP2, VWF, CASP3, RHOB, ACSL1, RRP12, CCNA2, C1QA, CXCL10, CLEC2B, TPM1, CA12,
GAL, SERPINA1, CXCL12, RRM2, FGFR2, GNAS, RAC2, DPYSL3, SCGB2A2, MFAP5, CCL5, BZW2, CST7, PADI2, AK4, JCHAIN, EIF4G1, AIF1, ITK, PLOD2, IL32, KRT7, MICAL2, SLC16A3, EDN1,
ARHGDIB, CENPU, IGFBP5, ALOX5AP, DNAJB6, SERPINE1, DLK1, GLIPR1, GBP1, LCP1, PALLD, LCN2, TRAF3IP3, SCGB1D2, TTC39A, PTGDS, F13A1, TRBC1, CCL19, CADM1, CCDC92, MYO5A
